Organism: Homo sapiens
Source: Enrichr library L1000 Kinase and GPCR Perturbations
Set type: genes differentially expressed after knockdown, knockout, mutation or overexpression of the named gene
Resource: https://clue.io/

Up-regulated or higher (300):
AAGAB, ABCC9, ACAT2, ACBD4, ACKR5, ADAM22, ADAMTS1, ADCY9, ADRA2C, ALDOC, ALOX15, ANKLE2, ANKRD7, ANKS1A, ANXA2P3, APOC2, APOC3, APP, ARHGAP29, ARHGEF17, ASB8, ASTE1, ATF4, AVPR2, B3GALT4,
BIRC7, BLK, BMP6, BNIP3L, BRINP2, BTG2, BZW2, C1orf116, C5AR2, CA5BP1, CACNA2D3, CACNG4, CALML4, CASC3, CAST, CATSPERG, CBX6, CCDC177, CCDC181, CCPG1, CD244, CD80, CDC14A, CDK7, CEP295,
CFAP45, CFAP46, CFTR, CIAPIN1, CIDEA, CIDEB, CLK3, CMKLR2, CNR1, COBLL1, COX7A2, CRB1, CREM, CTRB2, CXCL5, CYLC1, CYLC2, CYRIB, DAPP1, DCAF4, DHX32, DKFZP434C153, DNAH7, DNAI4, DNAJB14,
DRD1, DTX3, DTX4, DVL3, EFNA2, EFNA5, ELOA2, ENC1, EPB41L4A, EPCIP, EPPIN, EPS15L1, ERCC5, ESR2, FAM106A, FAM86B1, FARP2, FBXW10B, FCGR1BP, FKBP14, FLJ11292, FLJ21369, FLRT1, FOLH1, FRAS1,
FRMD1, GABRB2, GATAD2A, GH2, GJA5, GJD2, GMFG, GNA14, GOLGA6A, GPM6A, H2BC12, H4C7, HAMP, HEXA-AS1, HMGA1, HNRNPH2, HOXA5, HOXD10, HSPA12A, HTN1, IFNA2, IFT122, IL17A, INSR, INTS3,
IQSEC1, JPH3, KAT8, KATNIP, KCND2, KCNQ3, KCNV2, KDM4A, KIAA1654, KIF3B, KLHDC3, KLHL3, KRT13, KTN1, LAMP5, LAP3, LILRA1, LINC00837, LINC03124, LMAN2, LOC100505960, LOC100507164, LOC157562, LOC284244, LRAT,
LRIG2, LRIT1, LRRC1, LRRC37A3, LRRC37BP1, MAGEB2, MAGEB3, MAVS, MBTD1, MC3R, MC5R, MEIS3P1, MEOX2, MEP1A, MLANA, MMP20, MORC1, MPV17, MRPS15, MTRF1L, MYC, MYEF2, MYO16, MYO1A, MYO7A,
NAMPT, NCBP2, NCKAP1L, NCOR1, NDUFAF3, NECAB2, NPC1, NPY2R, NRP1, NTN1, OCRL, OPRM1, OR11A1, OR12D3, OR2C1, ORC5, PDAP1, PDHX, PELO, PER1, PI4KA, PIP5K1A, PODNL1, POLR2J4, POM121L2,
PPIA, PPM1B, PPP1R14D, PRDM16, PRKG2, PRX, PTPRO, PYGO1, RAB11FIP3, RAB13, RAB14, RAD17, RAMP2, RASGRP3, RBKS, RBM7, REG1A, REPS1, RGS17, RHBDF1, RHO, RPA4, RPAP1, RPL7, RPS27L,
RPS6KA6, RWDD2A, RXFP3, SAGE1, SBNO1, SCARB1, SCNM1, SEC14L5, SEC22A, SH3PXD2A, SIRT4, SLC10A1, SLC13A3, SLC16A2, SLC25A31, SLC25A36, SLC29A3, SLC4A1AP, SLC4A3, SLC6A6, SLCO2B1, SLTM, SPAM1, SPG11, SRD5A3,
STK39, SYCE1L, SYNGR4, SYT13, TACR1, TAS2R10, TBL2, TGM2, THOC2, THPO, TOGARAM1, TOM1L2, TPBG, TPM4, TPSD1, TRAPPC2L, TRIM2, TRIO, TRPC4, TRPC5, TSC22D3, UBAP1, UBAP2L, UBQLN4, UPK1A,
VGLL1, VIP, VPREB3, VPS50, WDR73, ZDHHC11, ZFHX3, ZFP2, ZFY, ZKSCAN4, ZKSCAN8, ZMYM5, ZMYND10, ZNF254, ZNF345, ZNF415, ZNF440, ZNF451, ZNF471, ZNF629, ZNF669, ZNF780B, ZNF816, ZPR1P1, ZSCAN12

Down-regulated or lower (300):
ABT1, ACAP2, ACOXL, ACSL6, ADAM19, ADM2, ADRB1, ADRB3, AEN, AGAP2, ALG12, ANAPC1, ANKEF1, ANKRD2, ANKRD40CL, APBB2, ARFIP2, ASIC2, ATAD5, ATP11A, ATP1B4, ATP6V0E1, AVP, BDH1, BNIP3,
BRF1, BTBD8, C13ORF41, C14ORF56, C14orf93, C8orf44, C9orf40, CACNA1A, CACNA1E, CAPZB, CCDC22, CCDC57, CCDC88C, CCN6, CCNF, CCT2, CD40LG, CD5L, CDC25A, CDC27, CDH20, CENPO, CEP131, CFAP410, CGRRF1,
CHRNA5, CNKSR2, COG2, CSN1S1, CTNNAL1, CTSD, CUL5, CUX2, CYP2F1, DCAKD, DDX23, DDX51, DGCR8, DHX29, DHX34, DIAPH3, DNAH2, DNAJC13, DNAJC9, DRICH1, DTYMK, DUOX1, DUSP21, DUSP3, DUX4L8,
E2F1, ECD, EGF, EGLN1, EIF2AK2, EML3, ENTPD2, EREG, EXOSC7, FAM90A1, FBP2, FCN2, FGF5, FGL1, FH, FN3K, FOXE3, FTSJ1, FZD8, G3BP2, GABRG3, GIP, GIT1, GLIPR1, GPR137,
GPR50, GPS1, GRID2, GRIK4, GRM7, GRSF1, GSTM4, H2AC4, H4C6, H6PD, HAUS4, HBEGF, HDAC5, HDGF, HDGFL3, HLA-F-AS1, ICMT, IFNA8, IGHG1, IL13, IL2, IQSEC2, JAK3, JPT2, KANSL3,
KIF25-AS1, KLHDC4, KLHL22, KPLCE, KYAT1, LBR, LCE2B, LHX2, LIMK1, LIN7C, LOC100506469, LOC220077, LRRC20, MAPK1IP1L, MAPK6, MAPKAP1, MAST1, MBD3, MBTPS1, MCM6, MED20, MFN2, MOB4, MPHOSPH6, MPPED1,
MRPL19, MTNAP1, MTSS2, MVB12B, MYCT1, MYH1, MYH7B, MYOZ2, N4BP3, NCAPH2, NCLN, NKAIN1, NOVA2, NPHP1, NPY5R, NRF1, NTN3, NUBPL, ODC1, OGFOD2, PARP1, PARP2, PATJ, PAXBP1, PBOV1,
PCDHGA3, PCYT2, PDCD1LG2, PDIA2, PDX1, PGRMC1, PHLDA1, PIDD1, PLK1, PLK3, POLR3K, POMT2, PPEF2, PPP1R1A, PPP1R2, PPP2R5E, PPY2P, PROP1, PSMC2, PSMC3IP, PTENP1, PTPN21, PUS1, QTMAN, RAD23A,
RAD51B, RAX, RC3H2, RFPL2, RHCE, RIPPLY3, RNF123, ROM1, RPL34, RPL39, RPLP1, RPP25, RRAS2, RRP1B, RXRB, S100A13, S100A3, SCN4A, SDHB, SELE, SEMA4F, SEZ6L, SGCB, SHH, SKIC2,
SLC16A8, SLC19A4P, SLC26A6, SLC31A1, SLC35B1, SLC45A2, SLC68A1, SLC6A11, SLIT1, SNAI1, SNCG, SNRPF, SNTA1, SOX30, SPDL1, SPON2, SPTLC2, SS18, STRA13, SULT2B1, SUV39H1, SYN2, TAF2, TAF4, TEDAR,
TFAM, TGFA, THNSL1, TIA1, TIAM1, TM2D3, TMEM109, TMEM132A, TMEM156, TMEM160, TMEM50A, TNFSF11, TONSL, TPX2, TRAM2, TRIM17, TRIM46, TRMT61A, TRPA1, TSPAN9, TTC1, TTC27, TUBA3C, TWF2, U2AF2,
UBC, UBE2D2, UBE2L3, UBE3C, UBXN6, UGP2, USP1, UTF1, VILL, WBP11, WDR33, WDR77, WRAP73, XAB2, YARS2, YIF1B, YY2, ZBTB14, ZBTB18, ZNF174, ZNF197, ZNF219, ZNF248, ZNF281, ZNF426

Set: NEK6 knockdown 96h MCF7
